# KLF7 KO MOUSE GSE3595 CREEDSID GENE 95

Organism: Mus musculus
Source: Enrichr library TF Perturbations Followed by Expression
Set type: genes differentially expressed after knockdown, knockout, mutation or overexpression of the named gene
Resource: http://www.ncbi.nlm.nih.gov/geo/

Up-regulated or higher (241):
Aard, Ackr4, Adam9, Ak7, Alcam, Alkbh5, Ano1, Anxa1, Apod, Appl2, Aqp1, Arf6, Arhgef5, Arid1b, Armc10, Arrdc3, Atp11b, Atp2a3, Atp6ap2, B2m, B4galt1, Bcl2l1, Bnip3l, Bpifa1, Bpnt2,
Btg1, Camk2n1, Cbx3, Cdc42ep4, Cdh1, Cdh11, Cdhr3, Cdk8, Cdkn1b, Cebpb, Cep170b, Cep85, Chad, Chchd2, Chic2, Cited2, Ckap4, Cldn7, Clic6, Cnn2, Cox7a2l, Crabp1, Csnk1e, Csnk1g3, Ctps1,
Dazap2, Ddx42, Dennd2b, Egr1, Eif3e, Eif3f, Eif4b, Elovl5, Enkur, Ep300, Ephx1, Eppk1, Errfi1, Exosc8, Ezr, Fam161a, Fbn2, Fkbp1a, Fmo1, Foxa1, Foxg1, Fubp3, Gata2, Gdpd1, Glis3,
Gng11, Golga7, Gpbp1l1, Gsto1, H1f0, H2ac25, H3f3b, Hipk3, Hspa2, Id2, Ifitm1, Ift70b, Igf2bp2, Igfbp3, Igfbp5, Il3ra, Irf2, Irgc, Isg20l2, Itm2b, Jdp2, Jun, Kdelr1, Kdm3a, Klk1,
Krt15, Krt18, Krt19, Lcn2, Lgals3, Lhfpl6, Lhx2, Lox, Lpin1, Lratd2, Lrrc40, Ltf, Ly75, Macroh2a2, Man1c1, Map3k5, Med11, Med7, Meis2, Mff, Mgp, Morf4l1, Mpzl1, Mrfap1, Mrpl24,
Myb, Myo5c, Naca, Nap1l4, Nek7, Neurod1, Nfyc, Nherf1, Nhlh2, Notch1, Npm1, Sf1, Nrep, Nsmce4a, Nt5dc2, Nupr1, Pan3, Parm1, Pcbp2, Pdpn, Perp, Pgk1, Pim3, Plekhf2, Pnrc2,
Ppil6, Ppp1cb, Prdx6, Prom1, Pros1, Pmp22, Rere, Rnd3, Rnf26, Rpl14, Rpl17, Rpl22, Rpl28, Rpl32, Rpl35a, Rpl36, Rpl37a, Rps11, Rps21, Rps26, Rps28, Sat1, Cd36, Sdc1, Sec16a,
Selenop, Sema4b, Serinc5, Serpinb11, Setd2, Sfrp2, Sgk1, Sinhcaf, Sirt7, Skp1, Slc25a46, Slc25a5, Slc2a1, Slc35e3, Slc39a1, Slc5a8, Smad1, Smchd1, Smim1, Smtnl2, Snapin, Snx12, Snx22, Sox11, Spry2,
Srrm1, Srsf5, Ssr3, Stil, Stk32c, Suds3, Sulf1, Sumo1, Sumo2, Tagln, Tasor, Tead1, Tfap2c, Thbd, Thrap3, Tjp1, Tma7, Tmem18, Tmem207, Tmem212, Tpm4, Tshz3, Tspan12, Tspan3, Tspyl5,
Twf1, Txnip, Ubald2, Ubc, Ubr5, Ubtd2, Upf1, Usp6nl, Vasp, Vcl, Wasf1, Wsb1, Ythdf2, Ywhaz, Zfand5, Zfc3h1

Down-regulated or lower (239):
Actg1, Actr3b, Ak1, Anxa5, Ap2m1, Aplp1, Arl3, Asns, Atf5, Atp5f1b, Atp5f1e, Atp5mc3, Atp5pd, Atp5po, Atp6ap1, Bag1, Basp1, Bex1, Birc5, Cadps, Calb2, Calm1, Calm2, Carns1, Cartpt,
Cbx4, Ccdc112, Ccdc157, Ccna2, Cd81, Cdh2, Cdhr1, Cdk1, Cdk5r2, Chdh, Chga, Cimip2a, Ckb, Clgn, Clstn2, Cmip, Cnga2, Cnih1, Cnppd1, Cntn4, Col6a1, Col6a2, Cox5a, Cox5b, Cox6a1,
Cox7a2, Cpe, Cry1, Crym, Cs, Ctbp1, Ctxn1, Ctxn3, Cyb561, Dcdc2a, Dennd5a, Dnaja1, Dnajb9, Dner, Dpy30, Dpysl3, Dsel, Ehbp1, Eid1, Eif4a2, Ell3, Emc2, Eno2, Ewsr1, Fam120aos,
Fam32a, Fam98a, Fgf12, Flrt1, Fstl5, Furin, Gap43, Gars1, Gk5, Gltp, Gnal, Gnb1, Gng13, Gpc1, Gpm6a, Gramd1c, Gstm5, H2az1, H2bc21, Hacd1, Hat1, Hcfc1r1, Hint1, Hmgcs1, Hmgn3,
Hnrnpa3, Hnrnpk, Hsp90b1, Hspa8, Ibsp, Ifrd1, Ift43, Igsf8, Il33, Ina, Ivns1abp, Jagn1, Jakmip1, Jpt1, Jup, Kcnc4, Kif3c, Kif5a, Kifap3, Klf7, Krt1, Krtcap2, Krtdap, Ldha, Manea,
Manf, Mapk4, Mcf2l, Mdh1, Mdh2, Mettl9, Mien1, Mllt11, Mmp9, Mppe1, Mreg, Myo5a, Myo6, Ndn, Ndrg4, Ndufa3, Ndufc1, Ndufs7, Ndufv3, Nme2, Nqo1, Nsg1, Olfm1, Padi2, Pcna,
Pde6d, Pde8a, Pigf, Plekhb1, Ccn3, Postn, Ppa1, Ppp2r2c, Prc1, Prkx, Prss35, Prxl2b, Psmc3, R3hdm2, Rab33b, Rab3a, Rab3ip, Rab6a, Rasal1, Rbm14, Rbm15, Rbm8a, Rexo2, Rfx3, Rmdn3,
Rpl10, Rpl11, Rpl13a, Rpl37, Rpl4, Rpl7a, Rps23, Rps29, Rtn1, Rtn3, S100a4, S100a5, Saraf, Scg3, Scn4b, Scn9a, Sec22c, Selenow, Senp3, Serinc3, Serpine2, Slc17a6, Snap25, Snap47, Snca,
Spcs3, Stmn1, Stmn2, Stmn3, Stom, Stoml3, Stx1a, Sult1c2, SULT1D1P, Syt4, Tars3, Tbcb, Tmbim6, Tmcc2, Tmem117, Tmsb10, Tmtc4, Tollip, Tom1, Tspan7, Tspyl4, Tstd1, Tubb2a, Tubb2b, Tubb3,
Uchl1, Ugdh, Ulk3, Umodl1, Unc13a, Uqcrc2, Usp12, Uxs1, Vbp1, Wdr45b, Yeats4, Ywhae, Zc2hc1a, Zmpste24

Study: GSE3595
